Cyclandelate-1500 mg/kg in CMC-Rat-Liver-1d
Rattus norvegicus, Enrichr library DrugMatrix

Set type: genes differentially expressed in rat or human cells and tissues after a compound
Resource: https://ntp.niehs.nih.gov/drugmatrix/

Up-regulated or higher (307):
Aak1 Abat Acadl Acy1 Adi1 Adtrp Agpat2 Ahcy Alad Anapc11 Anp32a Apcs Apoa2 Apoc1 Apoe Apol9a Arf5 Arpc1a Asgr1 Atp5f1c Atp5mc2 Atp5mc3 Atp5mf Atp5pb Atp5po
Atp6v1f Azgp1 Babam2 Bckdhb Bola1 Bola3 Btf3 C18h18orf32 C1h11orf98 C4bpa C9 Calm2 Camk1 Cbr4 Cd302 Cdc42 Cdipt Cdk1 Ces1c Ces1e Cfi Chkb Chpt1 Ciao2a Cmbl
Cmpk1 Commd6 Cops9 Cox14 Cox5a Cox7b Cpq Crym Cstb Cth Ctsc Cyb5a Cycs Cyp2c6 Cyp2e1 Cyp3a23-3a1 Dctpp1 Dcxr Dnajc24 Dnajc3 Dnlz Dph3 Dram2 Dus1l Echs1
Eef1b2 Ephx1 Fabp1 Fabp2 Fah Fcgrt Fh G0s2 Gc Gchfr Glrx3 Gls2 Gnpnat1 Grpel1 Gsta2 Gsta3 Gstt1 Guk1 H2az2 Hacd2 Hadh Hadhb Hal Hebp1 Hikeshi
Hp Hprt1 Hsbp1 Hsd17b6 Hspe1 Inmt Insig2 Ints13 Isca2 Ivd Lactb2 Lage3 Lamp1 Lamtor1 Lamtor4 Lcat Ldha Ldhal1 LOC120101643 Mal2 Manf Map2k5 Masp2 Mbl1 Mcee
Mdh2 Mgmt Mgst1 Micos10 Mif Minpp1 Mmp14 Mpc1 Mrpl14 Mrpl18 Mrpl28 Mrpl32 Mrpl41 Mrpl42 Mrpl53 Mrps23 Mrps25 Mrps33 Mrps7 Msrb1 Nae1 Ndufa3 Ndufaf8 Ndufb10 Ndufb11
Ndufb5 Ndufb7 Ndufb8 Ndufs7 Ndufv2 Nedd8 Nfe2l2 Nme2 Nme3 Nop10 Nr1h3 Nubp1 Oas1k Olig1 Olr1 Orm1 Osgin1 Otc P4hb Pacc1 Park7 Pbld1 Pccb Pcyt2 Pdcd2
Pdcd6ip Pdia3 Pdia5 Pdk1 Pef1 Pet100 Pfdn5 Pgk1 Pgrmc1 Phpt1 Plaat3 Plekhb1 Plk2 Pnrc1 Pole4 Polr2f Pop5 Popdc2 Ppa1 Ppp1r3c Ppp4r3a Prdx1 Prdx2 Prelid1 Psma1
Psma5 Psmb10 Psmb3 Psmb7 Psmc1 Psmc2 Psmc4 Psmd13 Psmd9 Rab11a Rab38 Rab5if Rack1 Ran Rbbp7 Rcbtb2 Rcl1 Rdh7 Retsat Rexo2 RGD1561181 RGD1564906 Rida Rnf130 Rnf5
Rnls Rpl10 Rpl10a Rpl29 Rpl32 Rpl35a Rpl39 Rps10 Rps17 Rps20 Rps3a Rps6 Rpsa S100a16 Sdf2l1 Sdhd Sec11c Selenbp1 Selenof Selenoh Selenop Selenow Serf2 Serpina10 Serpina3c
Sigmar1 Slc25a20 Slc25a3 Slpi Smim14 Snrnp25 Snrpel1 Snw1 Snx3 Sod1 Spc24 Spp2 Sqor Srsf5 Ssna1 Stmn1 Stmp1 Suclg1 Sult2a1 Swi5 Taldo1 Tbca Timm13 Timm17b Timm23
Timm8a1 Tm4sf4 Tmed2 Tmem11 Tmem126a Tmem14c Tmem205 Tmem256 Tmem50a Tmem97 Tpt1 Trappc2l Trir Tsc22d1 Tspan31 Ttn Tuba1b Tubb4b Txn1 Txndc12 Txndc15 Ube2l6 Ubxn6 Ugdh Uqcc2
Urah Uxt Vkorc1 Vps29 Wdr83os Wfdc2 Zfyve21

Down-regulated or lower (293):
A2m, Aadac, Abcb11, Abcc6, Abhd8, Abi1, Acadm, Acadvl, Acly, Acox1, Acp2, Acsl4, Acss2, Adamts1, Adh1c, Adipor2, Adora3, Afg3l2, Agxt2, Akap4, Akr1c14, Akr1d1, Alb, Aldh3a2, Aldh6a1,
Amfr, Ammecr1l, Ankrd13c, Apoa1, Apoa5, Arap1, Arf4, As3mt, Asic3, Tat, Atp5f1a, Atp5mc1, Avpr1a, Baat, Banf1, Bri3, Bsg, Bzw1, C13h1orf115, C1qa, C1qb, C1qbp, C1qc, C2, C3,
Ca3, Calm3, Capn15, Cavin3, Ccdc126, Ccdc47, Ccdc80, Ccl6, Cd14, Cd74, Cdc50a, Cdo1, Cdv3l1, Cebpa, CES5, Churc1, Cideb, Cisd1, Clpx, Cnot8, Comt, Cp, Csad, Cul3, Cyp2a2,
Cyp3a18, Cyp7a1, Dapk1, Ddc, Dgat2, Dhtkd1, Diaph1, Dio1, Dpyd, Dpys, Dusp2, Ece1, Egfr, Eif2s1, Emc3, Ephx2, Erlin1, Esd, Etf1, F10, Faap24, Fabp7, Fads2, Fam98a, Fasn,
Fbxw5, Fcna, Fetub, Flna, Fmo1, Fndc3a, Ftcd, Fth1, G6pc1, Gars1, Gbe1, Gck, Ghdc, Glmp, Glod5, Glul, Glyatl2, Gnmt, Gstt3, Gys2, Haao, Hacl1, Hao2, Hdip1, Herpud1,
Hmga2, Hmgb1, Hnrnpk, Hnrnpm, Hrg, Hsd17b2, HSD3B, Hspa5, Hspa8, Ibsp, Icam1, Idi1, Ifrd1, Inhbe, Irf2bpl, Itih3, Itih4, Itpa, Ivns1abp, Jtb, Kcna2, Klf9, Pnp, Klkb1, Kmo,
Lamp2, Lhpp, Lman1, LOC100125365, LOC679725, LOC690768, Lrp1, Lrpap1, Map2k1, Marchf6, Mat1a, Mfsd2a, Mgat4b, Mogs, Mpnd, Mrfap1, Mrps5, Msmo1, Mst1, Mtarc1, Mtarc2, Mvd, Mxd4, Myadm, Myh9,
Ndufa5, Nfib, Nit2, Nlgn2, Nnt, Nptxr, Nrep, Nsun2, Nudt4, Nupr1, Os9, Pabir1, Pah, Pcbp1, Pck1, Pcolce, Pdlim1, Pecr, Pemt, Perp, Pfkfb1, Pgap6, Phb2, Pigr, Pitpnb,
Pklr, Plg, Plpp3, Plrg1, Pmpca, Pmvk, Pon1, Prodh2, Ptgis, Pts, Pttg1ip, Puf60, Pxmp2, Reln, RGD1309362, RGD1565157, Rmnd5a, Rnase4, Rnf128, Rnf19a, Rpl12, Rpl23, Rpl6, Rps19, RT1-Da,
Sc5d, Scn4a, Scp2, Sdhb, Sds, Sec11a, Sec22b, Sec23b, Serpina3m, Serpina3n, Serpind1, Serping1, Serpini2, Sert1, Sf3b2, Shmt2, Slc10a1, Slc25a25, Slc25a30, Slc2a2, Slc38a2, Slc40a1, Slco2b1, Smad5, Smim7,
Smpd1, Smpdl3a, Sod2, Sparc, Spcs3, Sptbn1, St3gal6, Stac3, Stard10, Stat3, Stradb, Sult1a1, SULT1C1, Sult1e1, Tacr1, Tfrc, Tgoln2, Tln2, Tmbim6, Tmed7, Tmem176a, Tmem204, Tns1, Tob2, Trak1,
Tsku, Tst, Txnip, Ube2b, Ugp2, Ugt2b15, Unc50, Upb1, Urod, Use1, Uso1, Vegfa, Vtn, Wbp1l, Wbp2, Zc3h15-ps3, Zfand6, Zfp36l1
